Organism: Homo sapiens
Source: Harmonizome dataset CM4AI KOLF21J CRISPRi Gene Perturbation Atlas
Set type: gene perturbation
Association: gene-gene perturbation associations by differential expression of gene A following perturbation of gene B
Measurement: gene expression by RNA-seq

Increased expression (237):
RGS9BP, IQCJ, SLC25A45, CABS1, TKTL2, DSG3, DIRAS3, TNIP3, PECAM1, TRIM74, TBX15, DPEP2, BTC, PVRIG, CPED1, PDILT, NDRG1, GJA5, TMEM212, NPAP1, DUXB, IGFL3, ARSI, PTGER1, GLRA3,
ICAM2, MAGEC3, NLRP4, ZNF648, OR52I2, KCNK18, SSX1, TGM3, SLC34A3, ISLR2, CD34, PRSS21, CPB2, LRRIQ4, SPINK13, XKR3, PTGS1, MRC1, CLEC14A, AIPL1, CCDC83, TMEM156, OR2A5, COXFA4L2, GGTA1,
ERVW-1, RAG2, AVPR1A, ST6GALNAC1, PLN, STX11, FIMP1, PAPOLB, CCDC190, CFAP157, MYMK, SPMAP1, SAXO5, SPMIP10, PPIAP39, KIF1C-AS1, C1orf232, C8orf90, CIMAP1B, OR52P1, SAG, LY6K, IMPG1, MYH15, TFEC,
OVOL3, KRABD1, NPIPB9, MSX2, PTP4A1, CATSPER3, DAO, SLC9A2, MS4A13, CNTFR, NDP, RNF183, SOAT2, BEST3, ASIC3, TIMD4, PPM1N, C7orf57, BARX2, OASL, TMEM204, CST5, EGR2, CSTA, RGSL1,
C18orf63, DYDC1, TEX12, OR56A4, RAD21L1, CFAP47, ZSCAN4, ARHGAP20, C8G, CCL27, TMEM31, KIAA1210, P2RX3, WFDC9, GOLGA6A, SLC52A1, LAIR1, C11orf16, MAB21L2, NOX3, BTNL9, PCDHGA7, XK, UBQLNL, EFCAB3,
CCL17, VWA3B, IL1A, CCDC152, FGB, TPPP2, NUTM2D, CLEC18A, POU3F2, EPX, CARNS1, SIDT1, LAMP3, CRTAM, CORO6, ZBED6, KCNH3, MAGEA12, NNMT, CHST5, PLGLB1, A3GALT2, C10orf105, PCDHGB1, AGAP2,
MAGED4B, SPHKAP, KRT17, HSPB9, NUMBL, CTSF, AGBL4, LYPD5, CYTH4, HMGB4, MYADML2, ANKRD33, C5AR2, POLR2H, DLEC1, TLR5, SPEF2, ASNS, ANGEL1, MAGEF1, RASD2, PCNA, ABHD5, PAIP2, PLEKHM3,
HEATR6, LIMA1, HEATR5A, S100A10, FCGR2A, TRIM68, PEX5, TSPAN6, TSPO, TTLL7, AKR1B1, IGSF11, GABARAPL1, TBC1D3L, SULT1A3, TANC2, CNDP1, RASL10A, SPDYE2, ISG20L2, CD300LF, UGT1A8, TCERG1, CHMP1A, MRPL34,
SOCS1, KLF3, TMEM100, TMA16, PRKAA1, DLC1, ARHGEF11, OGA, PARVB, ACOT6, SPINK2, PHF23, BCL2L14, CHSY1, NCAPD3, PLBD2, OAT, WDR4, LPXN, BOP1, BPHL, CRIP3, GALK1, NCAPH, ADARB2,
NRARP, PTPN11, RBP5, EIF4G2, HMCES, PRPF40A, CRYBA4, GPN2, KBTBD2, LSM3, SLC5A3, PDGFRL

Decreased expression (100):
- MDC1 (mediator of DNA damage checkpoint 1)
- XG (Xg glycoprotein (Xg blood group))
- AOAH (acyloxyacyl hydrolase)
- PCDHA9 (protocadherin alpha 9)
- SERF1B (small EDRK-rich factor 1B)
- N4BP2L1 (NEDD4 binding protein 2 like 1)
- KIAA1614 (KIAA1614)
- MINAR2 (membrane integral NOTCH2 associated receptor 2)
- ZDHHC20 (zDHHC palmitoyltransferase 20)
- KCNJ10 (potassium inwardly rectifying channel subfamily J member 10)
- RBM44 (RNA binding motif protein 44)
- CCDC159 (coiled-coil domain containing 159)
- ZAR1L (zygote arrest 1 like)
- LRRC55 (leucine rich repeat containing 55)
- ASIC4 (acid sensing ion channel subunit family member 4)
- BHLHE41 (basic helix-loop-helix family member e41)
- MMP19 (matrix metallopeptidase 19)
- FER1L6 (fer-1 like family member 6)
- CX3CL1 (C-X3-C motif chemokine ligand 1)
- AKAP14 (A-kinase anchoring protein 14)
- GMFG (glia maturation factor gamma)
- SLCO1B1 (solute carrier organic anion transporter family member 1B1)
- MMP21 (matrix metallopeptidase 21)
- NOTO (notochord homeobox)
- MYO16 (myosin XVI)
- SPHK1 (sphingosine kinase 1)
- RASSF10 (Ras association domain family member 10)
- WNK4 (WNK lysine deficient protein kinase 4)
- SYNE3 (spectrin repeat containing nuclear envelope family member 3)
- TEKT5 (tektin 5)
- APBB1IP (amyloid beta precursor protein binding family B member 1 interacting protein)
- LMOD3 (leiomodin 3)
- MSMP (microseminoprotein, prostate associated)
- TMPPE (transmembrane protein with metallophosphoesterase domain)
- EIF2S3B (eukaryotic translation initiation factor 2 subunit gamma B)
- LINC02798 (long independently transcribed non-coding RNA 2798)
- SVOP (SV2 related protein)
- NSG2 (neuronal vesicle trafficking associated 2)
- DRD4 (dopamine receptor D4)
- CYP4F12 (cytochrome P450 family 4 subfamily F member 12)
- SYNPO (synaptopodin)
- CAMK2A (calcium/calmodulin dependent protein kinase II alpha)
- CPA4 (carboxypeptidase A4)
- SHROOM1 (shroom family member 1)
- ZNF688 (zinc finger protein 688)
- C3 (complement C3)
- PLEKHG5 (pleckstrin homology and RhoGEF domain containing G5)
- WDHD1 (WD repeat and HMG-box DNA binding protein 1)
- POLK (DNA polymerase kappa)
- RPP30 (ribonuclease P/MRP subunit p30)
- TMEM144 (transmembrane protein 144)
- EHMT2 (euchromatic histone lysine methyltransferase 2)
- RAD54B (RAD54 homolog B)
- ITSN1 (intersectin 1)
- ST7 (suppression of tumorigenicity 7)
- MCCC2 (methylcrotonyl-CoA carboxylase subunit 2)
- CHST12 (carbohydrate sulfotransferase 12)
- H4C4 (H4 clustered histone 4)
- BST1 (bone marrow stromal cell antigen 1)
- SLC5A5 (solute carrier family 5 member 5)
- RCC1 (regulator of chromosome condensation 1)
- ETV3 (ETS variant transcription factor 3)
- DUSP19 (dual specificity phosphatase 19)
- PHKB (phosphorylase kinase regulatory subunit beta)
- GARNL3 (GTPase activating Rap/RanGAP domain like 3)
- GRM5 (glutamate metabotropic receptor 5)
- SAPCD1 (suppressor APC domain containing 1)
- SCIMP (SLP adaptor and CSK interacting membrane protein)
- ZNF233 (zinc finger protein 233)
- C2CD2L (C2CD2 like)
- RELT (RELT TNF receptor)
- TMEM61 (transmembrane protein 61)
- SULT2B1 (sulfotransferase family 2B member 1)
- TLR2 (toll like receptor 2)
- GLIPR1 (GLI pathogenesis related 1)
- KAT6A (lysine acetyltransferase 6A)
- MPG (N-methylpurine DNA glycosylase)
- HSF5 (heat shock transcription factor 5)
- BTN2A1 (butyrophilin subfamily 2 member A1)
- SV2A (synaptic vesicle glycoprotein 2A)
- ETV6 (ETS variant transcription factor 6)
- DNAI3 (dynein axonemal intermediate chain 3)
- PUM1 (pumilio RNA binding family member 1)
- CENPK (centromere protein K)
- CERS6 (ceramide synthase 6)
- AP4B1 (adaptor related protein complex 4 subunit beta 1)
- NOXO1 (NADPH oxidase organizer 1)
- ACD (ACD shelterin complex subunit and telomerase recruitment factor)
- GABRA2 (gamma-aminobutyric acid type A receptor subunit alpha2)
- SYN2 (synapsin II)
- KLRG2 (killer cell lectin like receptor G2)
- ZNF81 (zinc finger protein 81)
- SAMD8 (sterile alpha motif domain containing 8)
- POLR3B (RNA polymerase III subunit B)
- KGD4 (alpha-ketoglutarate dehydrogenase subunit 4)
- PCSK6 (proprotein convertase subtilisin/kexin type 6)
- CADM1 (cell adhesion molecule 1)
- TCAF1 (TRPM8 channel associated factor 1)
- MPV17L2 (MPV17 mitochondrial inner membrane protein like 2)
- RANBP3 (RAN binding protein 3)

Set: FHL3
four and a half LIM domains 3. The protein encoded by this gene is a member of a family of proteins containing a four-and-a-half LIM domain, which is a highly conserved double zinc finger motif. The encoded protein has been shown to interact with the cancer developmental regulators SMAD2, SMAD3, and SMAD4, the skeletal muscle myogenesis protein MyoD, and the high-affinity IgE beta chain regulator MZF-1. This protein may be involved in tumor suppression, repression of MyoD expression, and repression of IgE receptor expression. Two transcript variants encoding different isoforms have been found for this gene. [provided by RefSeq, Aug 2011] (NCBI Entrez Gene Database, 2275)
